# Trypanosoma cruzi_mouse_skin_GSE13522_microbe:249

Organism: Mus musculus
Source: Enrichr library Microbe Perturbations from GEO
Set type: genes differentially expressed after infection
Resource: http://www.ncbi.nlm.nih.gov/geo/

Up-regulated or higher (315):
Baiap2l1, Rpl17-ps9, Ahnak2, Mtch1, Rtraf, Ctss, Rps25, Akap12, Sema3c, Orm1, Cndp2, Cd209f, Etfb, C1s1, Ctsl, Psap, Crct1, Cmbl, Vcp, Sncg, Brk1, Asprv1, Anxa3, Glud1, Sat1,
Ly86, Ccl9, Mxra8, Nedd4, Col14a1, Cnih1, Stub1, Cops9, P4hb, Taf10, Sts, Wfdc17, Ybx1, Grn, Gnb2, Alox12b, Pmp22, 1200015M12Rik, Klf4, Cpxm1, Gpx4, Pygl, H2-Ea, H3f5, Cdo1,
Ifi27l2a, Rpl41, Uqcrfs1, Dstn, Krt1, Rarres2, Jup, Ogn, Rplp0, Cst3, Fcna, Eif1, Col16a1, Loxl1, Tmem256, Rpl17-ps10, Dmkn, Fstl1, Cdsn, Col1a1, MARC2, Glb1l2, Igfbp5, Lrrn4cl, Rpl14-ps1,
Wfdc21, Sfrp2, E430024C06RIK, Cnfn, Emilin2, Mmp3, Fth1, Spns2, Hal, Tyrobp, Kprp, Tceal9, Cysrt1, Cd248, Cyp2e1, Itpr3, Cd209g, Mtln, Sec61g, Anxa5, Gpx3, Egr1, Kplce, Ndufv3, Tma7,
C3, Nme2, Rap1b, Eif3f, Selenop, Snrpe, A130040M12Rik, Ehd4, Serinc3, Mylk4, Hbb-b1, Zfas1, Hint1, Rps2, Itm2b, Ddr2, Atp5mk, Scara3, Fcrl2, Ctsz, Rps18-ps6, Rbp4, Gpi1, Fap, C1qbp,
Ndufa3, Itprid2, Niban2, Mrfap1, Rps27l, Hcfc1r1, Rnf225, Ctdsp1, Bud31, Ubxn1, Dpt, Arpc3, Lypd5, Sap30l, Clic3, Pepd, Fasn, Akr1a1, Akr1c18, Lum, Apoe, Pi16, Naca, Gm4076, Mup7,
Cfp, Bsg, Calm4, Sfrp4, C1qc, Myh2, Anpep, Fcgrt, Ifitm2, Rpl39, Tnnt1, Enpep, Csta1, Clec10a, Fam25a, Rps12, Postn, Nr1d1, Scara5, Drap1, Gpx1, Ndufv2, Rpl34, Serpinf1, Retnla,
Klk7, Mmp2, Rps7, Tmsb4x, Eef1a2, Rpl9, Gm10269, Lyz1, Pf4, Rnase4, Gm12508, Trf, Rpl22, Islr, Pdpn, Lce1a1, Folr2, Lrp10, Krt23, Rps10, Klk5, Dhcr7, H3f3a, Ctsb, Gm16409,
Fndc1, Gm10709, Dbp, Mrc1, Serpinh1, Cebpa, Crip1, LOC100503055, Lamp1, Rps18, Pkig, Rpl35, Selenow, Rnaset2b, Rpl32, Ndufa2, Loricrin, Ccl6, Hsp90ab1, Fau, Rpl35a, Arln, Ndufb11, Map1lc3a, Dsc1,
Bri3, Hnrnpf, Ftl1, Rps5, Adipoq, Sdhb, Hadh, Tnnt3, Vti1b, F13a1, 1110002E22Rik, Mup10, Rps27rt, Gltp, Cyp1a1, Tppp3, Ecm1, Cfd, Retn, Rps21, S100a11, Ppl, Fcgr3, Gm94, Csf1r,
Lyz2, Rpl4, Ndufs5, Cox6b1, Casq1, Itm2a, LOC100048884, Clec4a2, Cavin2, 2410006H16Rik, Sprr5, Cyp2f2, Pebp1, Gm2710, Atp5f1e, Gsn, Ctsk, Ndufb10, Rnf227, Rpn2, Anxa8, C1qb, Rpl13a, Lgmn, Fos,
Mpz, Igfbp6, Prdx5, Cd34, C4b, Cox4i1, Dcn, Rps15, Bnip3l, Rgs10, Gabarap, Gstp1, Rpl8, Gstm5, Pcolce, Pgam2, Pltp, Ech1, Atp5pd, Cd68, Pcolce2, Fn1, Lce1m, Krt80, Pon1,
Ccl8, Rps24, Timp2, Dusp1, Hexa, Klf2, Hba-a2, Rhob, Jund, Smpx, Gm10268, Ppib, Lce1c, Atp5mc3, Reep5

Down-regulated or lower (284):
Dsc1, Morf4l1-ps1, Acta1, Actc1, Actn3, Actr3, Afdn, Alox12e, Alyref2, Atp1b3, Atp2a1, Atp5f1a, Atp5f1b, Atp5f1c, Atp5pb, AW112010, AY036118, B230214O09Rik, B2m, BC023105, BC100530, Btg1, Calm1, Calr, Capza2,
Cat, Cbfb, Cd24a, Cd9, Cdh1, Clca1, Clca2, Clk1, Cmya5, Csde1, Csrp3, Cst6, Cstb, Ctnnb1, Ctsd, Cxcl10, Ddx17, Ddx5, Defb6, Dennd4c, Dhx15, Dsp, Dst, Eef1a1,
Eif2s3x, Eif3g, Eif4a1, Eif4a2, Elovl4, Elovl5, Emp1, Eno3, Epcam, Ero1a, Fa2h, Fcgbp, Fgfbp1, Fhl1, Fxyd3, Gapdh, Gbp10, Gbp2, Gbp2b, Gbp3, Gbp6, Gbp7, Gdpd3, Gja1, Glul,
Krtap6-7, Krtap6-3, Taf9-ps, Ccl27al, Gm13430, Ifit1bl1, Gm16374, Ubb-ps, GM19420, Gm19579, GM20253, Gm2897, GM3601, Gm5805, Gm6756, Gm6788, Gpc3, Gvin1, H19, H2-Aa, H2-Eb1, H2-K1, H2-L, H2-Q6, H2-Q7,
H2-T23, Hacd2, Hipk3, H2ac23, Hmgb1, Hmgcs1, Hmgn1, Hmgn2-ps1, Hnrnpa2b1, Hnrnph1, Hnrnph2, Hp, Hrnr, Hspa1b, Ifi47, Ifit1, Ifit2, Ifit3, Ifitm3, Igtp, Iigp1, Il22ra2, Impdh2, Irf1, Irgm1,
Irgm2, Irs1, Isg15, Ivns1abp, Krt10, Krt14, Krt15, Krt16, Krt25, Krt27, Krt33a, Krt34, Krt5, Krt6a, Krt6b, Krt71, Krt77, Krt79, Krt86, Krtap1-5, Krtap15-1, Krtap2-4, Krtap21-1, Krtap22-2, Krtap4-1,
Krtap4-16, Krtap4-6, Krtap6-1, Krtap6-5, Krtap8-1, Lce1a2, Lce1h, Lce1i, Lgals3, Lgals7, Lgalsl, LOC100503721, Lrrc58, Ly6e, Ly6a, Mdh2, Mgst3, Mndal, Morf4l2, Moxd1, Mpeg1, Mreg, Ms4a4d, Mt2, Mustn1,
Mx1, Mybpc2, Myh4, Myl1, Mylpf, Myl12a, Myl6, Myom2, Myot, Nckap1, Ndrg2, Ndufa13, Ndufb5, Neat1, Neb, Nlrc5, Nop10, Nptn, Ear2, Oat, Oaz1, Paip2, Papss1, Pdk4, Pdzk1ip1,
Perp, Pfn1, Pgd, Pinlyp, Pisd-ps1, Pkp1, Pls3, Pnp, Pnpla3, Pof1b, Polr2b, Ppia, Prr9, Psapl1, Psmb2, Psmb9, Psmd14, Ptma, Pygm, Ran, Rarres1, Rpl10a, Rpl12, Rpl13, Rpl18,
Rpl23, Rpl26, Rpl3, Rpl31-ps12, Rpl31-ps17, Rpl37a, Rpl6, Rplp1, Rps15a, Rps17, Rps20, Rps23, Rps26, Rps27a, Rps6-ps4, Rps8, S100a4, S100a6, Scd1, Scel, Secisbp2l, Serpina3n, Serpinb11, Serpinb2, Serpinb5,
Serpinb6e, Sf1, Sgk1, Shisa5, Skint10, Skp1, Slc25a4, Slc25a5, Slfn4, Snrpd2, Snx17, Snx3, Spink5, Spint2, Sprr1a, Sprr2a1, Srl, Sumo2, Tgtp1, Tmed2, Tmem45a, Tnnc2, Tnni2, Ttn, Tuba1b,
Tuba4a, Uba52, Ubc, Ugt1a10, Urah, Xdh, Xist, Ywhaz, Zbtb18, Zranb2

Study: GSE13522
